Gene set: tomatidine-5808
Species: Homo sapiens
Database: Harmonizome dataset CMAP Signatures of Differentially Expressed Genes for Small Molecules
Set type: small molecule perturbation
Association: gene-small molecule associations by differential expression of gene following small molecule perturbation
Measurement: gene expression by microarray

Increased expression (98):
AAGAB, ABCA3, ABCC1, ACAD10, ADGRF5, ADTRP, ALOX15B, AMDHD2, APOLD1, ARIH2, ARMCX4, ASAP3, BCL2L11, BDKRB1, BRF1, BRSK2, CDK17, CDON, CFLAR, CNTN5, CSHL1, CTNS, CTSF, ELK4, EMC3,
EPS8L1, EZR, FAM184A, FAM50B, FNDC3A, FZR1, GIT2, GNB5, GPATCH4, GPR37, GRM4, HAL, HOXA4, IGFBP5, INPP5B, IQCK, ISG20, KCNS1, KIF5C, KRIT1, KRT86, LAMA4, LIFR, MAP3K12, MBL1P,
MERTK, MFSD11, MT1M, MTCL2, MTM1, NAB2, NID2, NIPAL2, NPTXR, PDLIM5, PEX10, PIK3R2, PRKDC, PRPF18, PSG1, PSMD5, PTPN11, PTPN22, PURA, RAB11B, RAB3B, RAC3, RAD51, RARRES2, RETREG1,
RNF122, RUNX3, RYK, SEMA4D, SERPINI1, SERPINI2, SLC4A4, SMC1A, SND1-IT1, SNTG1, SYN2, SYT1, TAF1, TBX2, TPMT, TSFM, TTLL3, TXNRD3, WDR1, WDR62, WIPI2, YY1, ZNF358

Decreased expression (98):
DDIT3, LHPP, CLCN5, CIAO3, VEGFB, ERF, COMMD9, FAM193B, SLC2A8, MED22, DDX31, HERC6, PDE6C, ATP13A2, KCTD7, TNRC6B, GAB2, BDH1, FAM53B, CCZ1B, H1-6, FADS2, SLC25A23, SAMD9, ABTB2,
RASSF8, EEF2KMT, NR1H3, LYPD1, WDR76, F3, RIPK1, LOC730101, TOE1, VCPIP1, CHKB, LOC100127972, OR7E156P, MPHOSPH6, MST1R, COQ4, HMOX1, PPIP5K1, ADGRG2, DNAL4, ANG, ORC1, SCD5, CHST2, PAN2,
TNNI3, CDH7, EDC4, DUSP8, FOXA1, INTS14, POLR2F, LPAR6, CPEB1, ABCA11P, FGGY, ZXDC, PPP1R3C, LRRC42, SMU1, PYCARD, RPAP2, BMP15, IRF9, MUM1, H2AC13, PLCD1, CNPY3, ATG9A, PLEKHA6,
SPAG4, THAP4, AAAS, S100P, SLC38A12, DHX35, HYAL3, LOC202181, ZNF552, TTC17, COBL, MOB3B, IL17RB, TNKS2, PAM16, USB1, CYP17A1, IGFBP6, NAG18, SPSB1, EGF, TTI2, DYNC1I1
